Gene set: GSE166920 6 V 3 ADALIMUMAB HUMAN
Species: Homo sapiens
Database: Enrichr library RummaGEO DrugPerturbations 2025
Study: GSE166920
Set type: genes differentially expressed after treatment with a drug or compound
Resource: https://rummageo.com/

Up-regulated or higher (1226):
ABCD1, ABHD16A, ABI1, ABL2, ABTB2, ABTB3, ACHE, ACOD1, ACOT9, ACP2, ACSL1, ACSL4, ACSL5, ACTA2, ACTN4, ACTR1A, ADAM17, ADAM19, ADAMTSL4, ADAR, ADGRE1, ADGRE5, ADM, ADORA2A, ADPGK,
ADPRS, AGER, AGPAT3, AGRN, AGTR1, AIDA, AIFM2, AIM2, AK4, AK8, AKAP7, AKIRIN2, ALAS1, ALDH1A2, ALPK1, AMER1, AMOTL2, ANK2, ANKFY1, ANKIB1, ANKRD1, ANKRD13A, ANKRD22, ANKRD33B, ANKRD44,
ANPEP, ANTXR2, AP5B1, APOA2, APOBEC3A_B, APOBEC3C, APOBEC3F, APOBEC3G, APOL1, APOL2, APOL3, APOL6, AQP9, ARAP2, ARFRP1, ARHGAP23, ARHGAP25, ARHGAP27, ARHGAP9, ARHGEF10L, ARHGEF11, ARID5A, ARID5B, ARK2N, ARL5B,
ARL8A, ARTN, ASCL2, ASPHD2, ASS1, ATF3, ATF5, ATG3, ATOX1, ATP10A, ATP2A2, ATP8B2, ATXN7, ATXN7L1, ATXN7L3, AZIN1, B2M, B3GNT3, B4GALT1, B4GALT5, BACC1, BAG1, BAK1, BATF2, BATF3,
BAZ1A, BAZ2A, BCL11B, BCL2A1, BCL2L13, BCL3, BCL6, BHLHE22, BIRC2, BIRC3, BLNK, BLOC1S3, BLTP3A, BLVRA, BLZF1, BMAL2, BMPR2, BPGM, BRCA2, BRD2, BRIP1, BST2, BTC, BTG1, BTG3,
BTN2A1, BTN2A2, BTN3A3, C17orf58, C17orf67, C19orf12, C1GALT1, C1orf122, C1QB, C1R, C1RL, C1S, C21orf91, C3orf38, C3orf52, C5orf15, C9orf72, CA12, CACNA1A, CALHM6, CALM1, CAMK1G, CARD16, CASP1, CASP10,
CASP3, CASP4, CASP5, CASP7, CASP8, CASZ1, CBR1, CBR3, CBX4, CBX6, CCDC50, CCDC9, CCL14, CCL15, CCL3, CCL3L1, CCL4, CCL4L2, CCL5, CCL8, CCM2, CCM2L, CCNK, CCNYL1, CCR1,
CCR5, CCRL2, CD163, CD274, CD2AP, CD38, CD40, CD44, CD47, CD48, CD59, CD80, CD82, CD83, CD86, CDC25B, CDC26, CDC42EP2, CDC42SE2, CDC73, CDH22, CDK17, CDKN2A, CDKN2B, CDPF1,
CEACAM21, CEBPB, CELF1, CEP135, CFAP161, CFB, CFH, CFHR3, CFLAR, CGAS, CHD8, CHI3L2, CHMP4B, CHMP5, CHST12, CHST2, CIMAP1B, CKAP4, CKB, CLCF1, CLEC4D, CLEC6A, CLIC1, CLIC4, CLIP1,
CMPK2, CMTM6, CMTR1, CNDP2, COL1A1, COQ10B, CORO2B, COX17, COXFA4L3, CPEB2, CPEB3, CREB3L4, CREG1, CRLF2, CRYBG1, CSAG3, CSF2RB, CSNK1G1, CSRNP1, CSRNP2, CTAGE8, CTNNA1, CTNNBL1, CTSO, CTSS,
CTSZ, CUL1, CXCL1, CXCL10, CXCL13, CYB5A, CYB5R3, CYBC1, CYLD, CYP27B1, CYSLTR2, CYTH1, CYTH4, DAPP1, DAXX, DBNL, DCC, DCK, DCLK3, DCP1A, DDX59, DDX60, DDX60L, DECR1, DEFB1,
DEK, DENND1B, DENND5A, DESI2, DGAT2, DGKG, DHX58, DIP2B, DLGAP4, DNAAF1, DNAJA1, DNAJB4, DNAJB5, DNAJB6, DNAJC1, DNAJC7, DOCK8, DOP1A, DPEP2, DPP3, DPYS, DRAM1, DSE, DTX2, DTX3L,
DUSP5, DYNC1LI1, DYNLL1, DYNLT1, DYSF, EBI3, EDEM1, EDN1, EEF1AKMT3, EFL1, EHBP1L1, EHD1, EHD4, EHF, EIF2AK2, ELF4, ELMO2, ELOVL7, ENDOD1, ENPP2, ENPP4, ENTPD5, ENTREP3, EPM2AIP1, EPOP,
EPPIN, EPSTI1, ERO1A, ERP44, ESM1, ESRP1, ETS2, ETV3, ETV3L, ETV7, EXOC3L1, EZH2, FAM120AOS, FAM177A1, FAM20A, FAM221B, FAM228A, FAM241A, FAM8A1, FANCL, FARP2, FASN, FBRS, FBXO6, FBXO7,
FCAMR, FCER1G, FCHSD1, FEM1C, FERMT2, FFAR2, FFAR3, FGD2, FGF22, FGF23, FGL2, FKBP5, FLOT2, FLT3LG, FMNL2, FMR1, FNDC3B, FNIP2, FOXN2, FPGS, FSD1L, FSTL1, FUBP1, FUT4, FYTTD1,
G0S2, GABRA4, GADD45G, GALNT2, GART, GBP1, GBP2, GBP4, GBP5, GBX1, GCH1, GCNT4, GDI1, GFPT2, GIMAP4, GIMAP5, GIMAP6, GIMAP8, GJA4, GJB2, GK, GLIPR2, GLRX, GLS2, GMPR,
GNB1, GNS, GOLGA4, GOLM1, GPBP1, GPC5, GPD2, GPR132, GPR180, GPR39, GPX8, GRAMD1A, GRIN3A, GRINA, GRIPAP1, GSDMD, GTF2B, GTF2E2, GTPBP1, GTPBP2, GUCD1, GUCY1B1, H3-3B, HAPLN3, HCAR3,
HCFC1, HCK, HDAC6, HEG1, HELB, HELZ2, HERC5, HERC6, HERPUD2, HES4, HESX1, HIRA, HIVEP2, HLA-A, HLA-B, HLA-C, HLA-DOB, HLA-E, HLA-F, HLX, HNRNPC, HOOK2, HPN, HPS5, HPS6,
HS3ST3B1, HSD11B1, HSF5, HSH2D, HSPA1B, HSPB1, ICAM1, IDO1, IDO2, IER2, IER5, IFI16, IFI27, IFI35, IFI44, IFI44L, IFI6, IFIH1, IFIT1, IFIT2, IFIT3, IFIT5, IFITM1, IFITM2, IFITM3,
IFNAR2, IFRD1, IGF2, IGF2BP3, IGFBP3, IGFBP4, IGFBP6, IGSF8, IKBKE, IKBKG, IL10RA, IL12B, IL12RB1, IL15, IL15RA, IL18BP, IL1RN, IL20RB, IL27, IL2RA, IL32, IL36G, IL4I1, IL4R, IL7,
IL7R, ILRUN, INHBA, INPP5J, INSIG1, INSIG2, IRAK4, IRF1, IRF2, IRF4, IRF5, IRF7, IRF9, ISG15, ISG20, ISOC1, ITGA1, ITGAL, ITGB8, ITPR3, ITPRIP, ITPRIPL2, JADE2, JAG1, JAK1,
JAK2, JAK3, JUND, KARS1, KAT2B, KCNE1, KCNE5, KCNH5, KCNH8, KCNJ2, KCNK15, KCTD14, KDM1B, KDM6A, KIAA0040, KIF1B, KIF5B, KIR2DL4, KLF3, KLF5, KLF6, KPNB1, KREMEN1, KRT26, KYNU,
LACTB, LAD1, LAG3, LAMP3, LAP3, LBP, LCP2, LDLR, LGALS3BP, LGALS9, LHFPL1, LHFPL6, LIG4, LILRA5, LILRB1, LILRB2, LILRB4, LIMK2, LMBR1, LMF2, LMNB1, LOC102724428, LONRF1, LRP10, LRP12,
LRP2, LRRC3, LRRC61, LRRCC1, LRRFIP2, LRRK2, LY6E, LYN, LYPD6, LYSMD2, MAFF, MAFG, MAGED2, MAML2, MANBAL, MAP1LC3A, MAP3K13, MAP3K7CL, MAP3K8, MARCHF9, MARCKS, MARVELD2, MASTL, MCL1, MCOLN2,
MDK, MED10, MED13, MED13L, MED15, MEFV, MESD, METTL1, MGAM2, MGST1, MICALL1, MICB, MIER1, MIIP, MLKL, MLLT6, MMAA, MMP12, MMP28, MN1, MNDA, MOB1A, MOB1B, MOB3C, MOV10,
MPZL1, MRPL40, MSANTD3, MSRB1, MT1B, MT1E, MT1F, MT1HL1, MT1M, MT1X, MT2A, MTHFD2, MTMR11, MTTP, MUC1, MUC3B, MVB12B, MVP, MX1, MX2, MYD88, MYH11, MYH7, MYL12A, MYL12B,
MYO10, MYO1G, MYT1, N4BP1, N4BP2L1, NABP1, NADK, NAMPT, NAPSA, NAT8, NCAM2, NCF1, NCOA2, NCOA7, NDP, NDUFA9, NECAP2, NECTIN2, NEMP1, NEURL3, NEXN, NFE2L1, NFE2L2, NFE2L3, NFIL3,
NFKB1, NFKB2, NFKBIA, NFKBIE, NFKBIZ, NHLRC3, NIBAN1, NINJ1, NKAPL, NKIRAS2, NKX3-1, NLK, NLRC5, NMI, NOD2, NPLOC4, NPPC, NPR2, NR1H3, NR4A3, NRXN2, NRXN3, NSRP1, NSUN3, NT5C2,
NT5C3A, NTN1, NUB1, NUCB1, NUDCD1, NUP153, NUP62, NXPH3, OAS1, OAS2, OAS3, OASL, OGDH, OGFR, OGFRL1, OPTN, OR1I1, OR2A25, OR2H2, OR2J3, OR7A10, OSGIN2, OTUD4, OTUD7B, OXSR1,
P4HA2, PALM2AKAP2, PAMR1, PANK2, PANX1, PANX2, PARD3, PARP10, PARP11, PARP12, PARP14, PARP15, PARP9, PATL1, PAX5, PCDH10, PCDH11X, PCDH7, PCGF5, PCNX1, PDCD1LG2, PDE1C, PDE4B, PDGFRL, PDHX,
PDIA3, PDPN, PFKFB3, PFKP, PHACTR2, PHACTR4, PHF11, PHGDH, PHLDA2, PI3, PI4K2B, PI4KB, PIK3AP1, PIM2, PIM3, PIP4K2C, PITX1, PIWIL4, PKP1, PLA1A, PLA2G2C, PLAA, PLAAT4, PLAGL1, PLAGL2,
PLCL1, PLEKHG2, PLEKHG3, PLEKHN1, PLEKHO1, PLEKHS1, PLK3, PLSCR1, PLSCR4, PMAIP1, PML, PMP22, PNPT1, PNRC1, POC1B-GALNT4, POGLUT3, POMP, POTEF, PPM1K, PPP1R15A, PPP1R15B, PPP1R18, PPP2R2A, PPP3CC, PPTC7,
PRAME, PRDM1, PRDM8, PRMT2IP, PRPF3, PRRG4, PRRT2, PRRX1, PRSS23, PSG8, PSMA2, PSMA3, PSMA4, PSMA5, PSMA6, PSMB10, PSMB8, PSMB9, PSME1, PSME2, PSTPIP2, PTGER2, PTGER3, PTGER4, PTGES,
PTGIR, PTGS2, PTPN1, PTPN2, PTPRA, PTPRC, PTPRJ, PTX3, PVR, PXT1, QNG1, RAB10, RAB11A, RAB12, RAB18, RAB29, RAB2B, RAB35, RAB39A, RAB4B, RAB5IF, RAB8A, RAB8B, RABGGTA, RALB,
RAP1B, RAP2C, RAPGEF2, RASGRP1, RASSF8, RBCK1, RBM34, RBM43, RBMS1, RBMXL1, RC3H2, RDH14, RDX, RELA, RELB, RERE, RFTN1, RFX5, RHBDF2, RHBDL3, RHEBL1, RHOC, RHOU, RICTOR, RIGI,
RIMOC1, RIPK1, RIPK2, RIPOR3, RMC1, RNASEH2A, RND3, RNF114, RNF115, RNF144B, RNF149, RNF19A, RNF19B, RNF213, RNF24, RNF31, RNF34, ROBO1, RPS6KC1, RRAGC, RRBP1, RSAD2, RTCB, RTP4, RUBCN,
RUMY1, RUMY2, RUNX2, RUSC1, RXFP1, S100A11, S100A12, S100A9, SAMD12, SAMD4A, SAMD9, SAMD9L, SAMSN1, SAP18, SAP30BP, SASH1, SAV1, SBNO2, SBSN, SCAPER, SCARB2, SCG3, SCN1B, SCO2, SCYL3,
SDC3, SDC4, SEC14L2, SEC14L3, SEC24A, SECTM1, SELENOI, SELENOO, SELENOS, SEMA3C, SEMA4A, SEMA4D, SERPINA1, SERPINB1, SERPINB4, SERPINB7, SERPINB9, SERPING1, SERTAD1, SETX, SGPP2, SH2B2, SHFL, SHOC2, SIGLEC1,
SIK3, SLAMF1, SLAMF7, SLC11A2, SLC15A3, SLC1A2, SLC1A3, SLC24A3, SLC25A22, SLC25A25, SLC25A28, SLC25A37, SLC27A3, SLC2A6, SLC30A1, SLC30A4, SLC31A2, SLC35A4, SLC37A1, SLC38A1, SLC38A5, SLC39A14, SLC39A8, SLC41A2, SLC44A1,
SLC71A1, SLC71A2, SLC9A8, SLCO3A1, SLFN12, SLPI, SMAP2, SMARCA1, SMARCA5, SMCHD1, SMCO2, SMCO4, SMCR8, SMG1, SMURF1, SNX10, SNX20, SOCS1, SOCS2, SOCS3, SOD2, SOX5, SP100, SP140, SP140L,
SPART, SPATA9, SPATS2L, SPHK1, SPPL2A, SPTLC2, SQOR, SRC, SRGAP2, SRGAP2B, SRGAP2C, SRGN, SRI, SRP54, SRSF4, SSB, SSTR2, ST3GAL2, ST3GAL5, STAMBPL1, STARD4, STAT1, STAT2, STAT3, STAT4,
STAT5A, STAT6, STAU1, STIM2, STIMATE, STK17A, STK24, STK26, STOM, STRIP2, STRN3, STX11, STX17, SWT1, SYMPK, SZRD1, TAB2, TAGAP, TANC1, TANK, TAPBP, TASOR2, TBC1D22B, TBC1D9, TBCEL-TECTA,
TBK1, TDRD7, TENT2, TENT4A, TENT5A, TEX35, TFAP2A, TFEC, TFPI2, TGIF2, TGM2, THEMIS2, TIA1, TICAM1, TIFA, TIMP1, TINF2, TJP1, TJP2, TLE4, TLE5, TLK2, TLNRD1, TLR1, TLR3,
TLR8, TM9SF4, TMCO4, TMED7-TICAM2, TMEM106A, TMEM131, TMEM140, TMEM150B, TMEM165, TMEM170A, TMEM171, TMEM255A, TMEM268, TMEM41A, TMEM50A, TMEM62, TMEM63A, TMEM63B, TMOD1, TMOD3, TMPRSS13, TMSB10, TMTC1, TMX1, TNF,
TNFAIP2, TNFAIP3, TNFAIP6, TNFAIP8, TNFRSF6B, TNFSF10, TNFSF13B, TNIP1, TNIP2, TNIP3, TNK2, TNKS2, TNS3, TNS4, TOP1, TOR1A, TOR1B, TOR4A, TOX4, TP53INP2, TPD52, TPM3, TPM4, TRADD, TRAF1,
TRAF3IP2, TRAFD1, TRANK1, TRIL, TRIM14, TRIM21, TRIM22, TRIM25, TRIM26, TRIM38, TRIM5, TRIM56, TRIM6-TRIM34, TRIM69, TRIP4, TRPA1, TRPC4AP, TRPM3, TSC22D2, TSFM, TSPAN33, TTC21A, TUBA1A, TUBA1C, TUBB,
TUBD1, TUFT1, TXLNA, TXN2, UBA1, UBA6, UBA7, UBC, UBE2A, UBE2D3, UBE2E2, UBE2F, UBE2J1, UBE2L6, UBE2Z, UBP1, UBQLN2, UBR1, UBXN2A, UBXN4, UGCG, UNC5C, UNC93B1, USP11, USP15,
USP18, USP25, USP33, USP42, USP6NL, VAMP5, VAV2, VCAM1, VCAN, VCPIP1, VEGFC, VMA22, VOPP1, VPS37C, VPS9D1, VRK2, WARS1, WDFY1, WSB1, WTAP, XAF1, XPNPEP1, XPO6, XRN1, YEATS2,
YME1L1, YRDC, ZBP1, ZBTB17, ZBTB2, ZC3H12A, ZC3H12C, ZC3H7B, ZC3HAV1, ZCCHC2, ZDHHC5, ZDHHC9, ZFAND4, ZFHX2, ZFHX4, ZFYVE26, ZMIZ2, ZNF107, ZNF200, ZNF267, ZNF366, ZNF462, ZNF618, ZNF705G, ZNFX1,
ZNRF2

Down-regulated or lower (1062):
ABAT ABCB4 ABCC5 ABCD3 ABHD10 ABHD15 ABHD2 ABHD6 ABI2 ABITRAM ABLIM3 ACACB ACADSB ACOT11 ACP5 ACY1 ADAMTS10 ADAT2 ADISSP ADNP ADORA2B ADORA3 ADRA2B ADSS2 AGO1
AGO2 AHCY AHNAK AIF1 AIFM1 AK1 AKAP11 AKAP6 AKNA AKR7A2 ALDH9A1 ALG3 ALK ALMS1 ALOX5 AMPD2 AMY2A ANAPC15 ANKH ANKMY1 ANKRD28 ANKRD36 ANKRD42 ANKRD50 ANP32A
ANTXR1 AP1B1 AP2A2 APBB1IP APEH APLP2 APMAP APPL2 ARB2A ARHGAP22 ARHGAP35 ARHGAP4 ARHGAP6 ARHGAP9 ARHGDIB ARHGEF9 ARL4C ARL5A ARL6IP4 ARMC10 ARRB2 ARRDC2 ARSG ASAH1 ASB1
ASB13 ASIC1 ATF7-NPFF ATG16L2 ATG4C ATM ATOSA ATP1A4 ATP5F1D ATP6AP2 ATP6V0A1 ATP6V0D2 ATP7A ATRN ATRX B3GLCT B4GAT1 BAIAP2 BBS9 BEX3 BICD2 BIN1 BLM BLVRB BMF
BNC2 BOD1L1 BPTF BRCA1 BRD3 BRD3OS BRI3BP BRWD1 BTBD2 C1D C1orf162 CABLES1 CACNA2D4 CALHM2 CALM2 CALU CAMK1 CAMK1D CAMK2G CANX CAPN5 CARD11 CARD14 CARD9 CARHSP1
CARNMT1 CASTOR1 CASTOR2 CBL CBX1 CBX5 CCDC149 CCDC57 CCDC9B CCN3 CCNI CCNY CD101 CD109 CD163L1 CD180 CD22 CD28 CD302 CD36 CD9 CD93 CDCA7L CDHR1 CDK19
CDR2L CEBPA CEBPD CELF6 CELSR1 CELSR2 CENPM CEP131 CERK CHCHD10 CHD4 CHID1 CHST13 CIAO1 CKAP2 CKLF-CMTM1 CLEC3B CLEC5A CLIP4 CLN3 CLN6 CLN8 CLOCK CLTB CMBL
CMTM3 CMTM4 CMTM7 CNNM3 CNOT7 CNPY3 CNRIP1 CNTROB COG2 COG8 COL22A1 COL23A1 COMMD6 COPZ1 COQ2 COTL1 COX7A2L CPSF1 CREB3L2 CREBL2 CRLS1 CRTAP CRYBB1 CRYL1 CSF1R
CTNNBIP1 CTSD CTSF CUX1 CUX2 CYB5D1 CYB5R1 CYB5R5 CYBRD1 CYFIP1 CYTH3 DAB2 DAGLB DCAF12 DDB1 DDX41 DDX46 DEF6 DENND11 DENND4C DEPTOR DGKD DHRS3 DHRS9 DHX40
DIP2C DISP1 DLL1 DMAC1 DNAAF11 DNAAF5 DNM3 DNMBP DNMT3A DNPEP DNPH1 DOCK1 DOCK2 DOCK5 DOK2 DOK3 DPCD DPEP2 DPY19L3 DRC10 DSTYK DTNA DTWD1 DUSP7 DYM
DYNC2H1 DYRK1B DYRK2 DYRK4 EEF1B2 EEF1G EEF2K EEIG2 EEPD1 EGLN1 EIF2D EIF3A EIF3B EIF3K EIF3L EIF4B EIF4EBP1 EIF4EBP2 ELMO1 ENC1 ENOSF1 EPAS1 ERCC1 ERCC2 ERCC6
ERGIC2 ERI3 ERLIN2 ERMP1 ESYT1 ETFRF1 EVI2A EVI5 EXOC4 F13A1 FAF1 FAH FAHD2A FAM117B FAM13A FAM151A FAM168B FAM187A FAM78A FANCB FARP1 FBL FBLN5 FBXO25 FBXO3
FBXW9 FCGRT FCHO2 FCN1 FES FFAR4 FGD4 FGD5 FGFBP2 FHOD1 FIS1 FITM2 FN1 FOS FOXN3 FOXRED2 FRAT1 FRAT2 FRMD4A FRMD4B FRY FTL FTO FUCA1 GAB3
GABPA GAL3ST4 GALC GALNT1 GALNT11 GAN GAPT GAS2L3 GAS7 GASK1B GATM GCHFR GCNA GGA2 GHDC GLCCI1 GLCE GLIPR1 GLYAT GMPS GNAQ GNAS GNG12 GNPDA1 GOLIM4
GPAM GPATCH11 GPATCH2L GPCPD1 GPD1L GPNMB GPR34 GPR82 GPRIN3 GPX1 GRAMD4 GSDMA GSN GTF3A GTF3C2 H1-1 H2AC11 H2AZ2 H3C7 H4C15 HACD2 HACD3 HACL2 HADH HASPIN
HAT1 HAUS8 HCN2 HDAC3 HDAC5 HDGFL3 HDHD5 HDLBP HEATR5B HECTD1 HELLS HELZ HERC1 HERC2 HEXB HGSNAT HHEX HIPK2 HLA-DMB HLTF HMGB1 HMGB2 HOMER3 HOOK3 HPCAL1
HR HRH2 HS2ST1 HS3ST2 HSD17B4 HTR7 HTRA1 HVCN1 IBA57 IDH2 IER5L IFFO1 IFT122 IFT140 IFT172 IFT38 IFT52 IGF1 IKBIP IL16 IL17D ILF3 IMPA2 IMPDH2 INAFM2
INPP4A INPP5D INSR INTS13 INTS8 IPO4 IPO5 IQCE IQGAP3 IRAG2 IRS2 ITFG2 ITGA4 ITGB2 ITGB4 ITGB5 ITPK1 ITPR1 JAKMIP2 JAML JARID2 JMY JRK KALRN KANK2
KAT6B KAT8 KBTBD7 KCNAB2 KCNC4 KCNE3 KCNH8 KCNJ5 KCTD7 KDELR2 KIAA0232 KIAA0513 KIAA1143 KIF20B KIF24 KLF7 KLHDC3 KLHDC8B KLHL24 KLHL36 KLHL5 KRT10 L3MBTL1 LAPTM5 LARS1
LCLAT1 LDB2 LDLRAD4 LFNG LGI2 LIMD2 LIMS1 LIN7A LINGO3 LMLN LMTK1 LNPK LRP3 LRPPRC LRRC58 LRRC8D LTA4H LYL1 LZIC LZTFL1 MACROH2A1 MAEA MAF MAML3 MAN2A2
MAP2K5 MAP3K2 MAP3K3 MAPKAP1 MARF1 MAZ MBNL2 MBNL3 MBTD1 MCEE MCM3 MCM4 MCM7 MEF2C MEF2D MELTF METTL21A MFNG MFSD1 MGAT4A MGAT4B MGAT5 MGMT MIDEAS MLEC
MLST8 MLXIP MMD MMP2 MPRIP MPZ MRC1 MRC2 MRGPRF MRO MRPS26 MS4A4A MS4A6A MSH2 MSI2 MTA1 MTFMT MTFR1 MTHFD1L MTMR12 MTPAP MXD4 MYC MYCBP MYO7A
MYO9B NAA16 NARS1 NBAS NCAPD2 NCAPD3 NCOR2 NDC1 NDUFB10 NDUFS1 NECAB3 NEK6 NF2 NFATC3 NFIA NHSL2 NIN NISCH NLRC4 NLRP1 NOAZFP NOTCH1 NOTCH3 NOXA1 NPIPB9
NPL NPM1 NPM3 NSD2 NSMF NT5DC2 NTPCR NUCKS1 NUDT1 NUDT21 NUDT3 NUP214 NUP85 OAT OLFML3 OPRL1 OSGEP OTULINL PA2G4 PABPC4 PACS2 PADI2 PALD1 PANK3 PAQR4
PAQR5 PARVB PARVG PBK PBX3 PCBD2 PCBP2 PCCA PCDHB11 PCDHB16 PCM1 PCMTD2 PCNT PCSK6 PCYOX1 PDE3B PDGFC PDK3 PDK4 PDXDC1 PDXK PDXP PDZD8 PEAK3 PECAM1
PELI2 PFKFB2 PGAP1 PHACTR1 PHB2 PHETA1 PHF20 PHKA2 PHOSPHO1 PID1 PIF1 PIK3C2B PIK3IP1 PIK3R1 PINK1 PIP4K2B PITHD1 PITPNC1 PKP4 PLA2G12A PLA2G15 PLAC9 PLCB1 PLCB2 PLCXD1
PLEC PLIN2 PLOD1 PLPP4 PLPPR3 PLXDC2 PLXNB2 PLXNC1 PMEPA1 PMFBP1 POLA1 POLD2 POLE3 POLR1A POLR2I POMT2 PON2 PPAN-P2RY11 PPIP5K2 PPM1L PPP1CC PPP3CA PPT1 PRAM1 PRELID3A
PREPL PREX1 PRG2 PRKACB PRKAG1 PRKAR2A PRKCA PRKDC PRNP PROC PRPF19 PRPF38B PRPF8 PRRC1 PRRC2B PRX PSIP1 PTDSS1 PTGFRN PTGR3 PTGS1 PTMA PTPMT1 PTPN11 PTPN18
PTPN22 PTPRM PXMP4 PYCARD QARS1 QKI QPRT RAB33B RAB3IL1 RAB4A RAD51AP1 RAI1 RALGAPA2 RAP1A RASA3 RASAL1 RASSF2 RBFA RBL2 RBM33 RBP1 RBP7 RCC1 RCN3 RDH10
REEP4 REPS2 REV3L RFX7 RGS10 RGS18 RGS2 RHOBTB1 RHOBTB2 RIN3 RMND5A RNASE6 RNF125 RNF130 RNF141 RNF166 RNF168 RNF44 RNMT RPL15 RPL19 RPL22 RPL23 RPL26 RPL3
RPL36A RPL5 RPL6 RPL7 RPL7A RPL8 RPLP0 RPS17 RPS3 RPS4X RPS5 RPS6 RPS6KA2 RPS8 RSRC1 RTL10 RTL6 RUVBL2 RXRA S1PR1 SACS SAMD1 SAMM50 SAP30 SARAF
SATB1 SCAMP2 SCTR SDC2 SEC63 SELENOP SEMA6B SEPSECS SETD7 SETDB2 SFTPA2 SGK1 SGPL1 SH3BP4 SH3PXD2A SH3RF1 SH3TC1 SHB SHMT2 SHPRH SIK2 SKAP2 SKI SKIC8 SLC12A2
SLC12A6 SLC16A1 SLC16A6 SLC19A1 SLC22A15 SLC23A1 SLC26A11 SLC26A2 SLC27A1 SLC29A1 SLC2A8 SLC2A9 SLC35F6 SLC37A2 SLC38A6 SLC38A7 SLC40A1 SLC43A1 SLC45A3 SLC45A4 SLC46A1 SLC46A3 SLC48A1 SLC4A7 SLC60A2
SLC6A4 SLC7A6 SLC7A8 SLC8B1 SLC9A7 SLCO2B1 SLPI SMAD5 SMAD6 SMARCA2 SMARCC1 SMC1B SNAPC1 SNCA SNRNP200 SNRPD3 SNU13 SNX24 SNX29 SNX30 SNX5 SOCS4 SOCS6 SORBS3 SORL1
SOWAHD SP8 SPIC SPIRE1 SPNS1 SPRING1 SRGAP2 SRSF6 SSBP3 SSRP1 ST14 ST3GAL6 STAB1 STARD13 STARD5 STK32C STMN1 STT3B STX10 STX1A SYK SYNE1 SYNGAP1 SYNJ2BP TACC1
TACC3 TANC2 TARBP1 TBC1D10C TBC1D14 TBC1D16 TBC1D2 TBC1D3K TBC1D4 TBC1D5 TBC1D9B TBCD TBL1XR1 TBXAS1 TCF7L1 TCFL5 TCHP TECR TET3 TEX2 TFAP4 TFCP2L1 TGFB2 TGFBI TGFBR1
TGFBR2 THADA THBD THOC1 THRA THYN1 TIAM1 TIGAR TIMM10 TIMM21 TIMM8A TIMP2 TIPE1 TK2 TKT TLE3 TLR5 TLR6 TM6SF1 TM7SF3 TMC8 TMED10 TMEM170B TMEM223 TMEM243
TMEM245 TMEM273 TMEM37 TMEM86A TMIGD3 TMPO TNFRSF11A TNFRSF21 TNFSF8 TNNC2 TNRC6B TNS1 TOMM20 TOP1MT TOP2B TOPORS TP53INP1 TPCN1 TPP2 TPST2 TRAF7 TRAK1 TRAM2 TRAPPC6A TREM2
TRERF1 TRIM45 TRIO TRIT1 TSEN54 TSHZ1 TSPAN15 TTC3 TTC7A TTC8 TTYH3 TUBGCP2 TUFM TULP4 TXLNB TXNDC5 TXNRD3 UBASH3B UBE2G2 UBE2V2 UBE4B UBR5 UBXN11 UBXN7 UHRF1
UHRF2 UNC119B UNC5B UQCRB USF2 VASH1 VAT1 VEGFB VGLL4 VIRMA VPS13D VPS26B VPS35 VSIG4 VWF WASHC5 WBP1L WDR11 WDR3 WDR35 WDR77 WDR81 WDR91 WIPF3 WLS
WWP1 XPNPEP3 XPOT XRCC1 XYLT1 YBX1 YIPF4 YLPM1 YPEL3 ZBED4 ZBTB14 ZBTB37 ZBTB44 ZBTB48 ZC3H14 ZCCHC14 ZCCHC24 ZDHHC7 ZFHX3 ZFP28 ZFP36L2 ZHX3 ZIK1 ZIM3 ZMAT3
ZMAT5 ZMIZ1 ZMYND19 ZNF106 ZNF14 ZNF146 ZNF248 ZNF260 ZNF280D ZNF304 ZNF331 ZNF395 ZNF398 ZNF416 ZNF420 ZNF428 ZNF503 ZNF506 ZNF521 ZNF528 ZNF529 ZNF549 ZNF570 ZNF589 ZNF606
ZNF616 ZNF641 ZNF652 ZNF683 ZNF703 ZNF704 ZNF805 ZNF808 ZNF84 ZSWIM7 ZYG11B ZZEF1
